# Cell-essential genes in HT-29

Organism: Homo sapiens
Source: BioGRID ORCS
Library: Human Improved Genome-wide Knockout CRISPR Library (CRISPRn, knockout, Cas9)
Format: Pool, negative selection
Genes scored: 18009
Analysis: MaGeCK
Hit criterion: Score.2 (FDR) < 0.2
Study: Tzelepis K (2016), PMID 27760321

Depleted genes were identified at a cutoff of FDR 20% (FDR < 0.2).

Hits (2151):
ARFRP1, PPP1R8, BRF1, PSMB5, RPL13, TPI1, IMP3, MOCS3, CENPM, SARS2, BIRC5, LSM4, DDX54, PARS2, RPL28, GPN2, POLD1, TBCD, RUVBL2, MARS2, RPS19, ALG2, PUF60, MRPL34, SNRNP25,
FAU, EIF4A3, UBE2M, PTPMT1, MARS1, ELP1, GMPPB, ADAT3, SNRPD3, POLRMT, TRAPPC1, WDR74, RPL36, TIMM29, SEC13, PPAN, DNM2, ATP6V0C, VCP, TIMM10, CDIPT, EIF3A, ARPC4, INTS10, NIP7,
SYMPK, PSMG4, PWP2, CRCP, WDR18, INTS6, TBL3, GAPDH, SMC1A, SF3B3, CHMP7, POLR3A, TELO2, RANGAP1, SPOUT1, EXOSC4, RAB6A, CTU1, MRPS21, FDXR, VARS1, FARSA, GEMIN4, DHPS, HCFC1,
INTS9, DKC1, MCM2, TRIM37, EIF4A1, EXOSC6, PSMB2, BUB3, UBE2C, GINS4, STK40, AURKB, OIP5, CIAO2B, PRIM1, MRPL53, RBM10, G6PD, FNTB, RRP7A, SNU13, SPC24, LAS1L, NOP56, THAP1,
SNAPC2, SNUPN, DDX5, ADSL, CPSF1, ZFX, SYS1, POLR2A, PES1, SF3B4, SF1, PSMD2, RPLP0, DHDDS, SRSF2, CPSF4, NELFCD, PFDN5, ATP6V0D1, WDR77, ATP6V1A, POLR2G, PPP4C, SCAP, DTL,
ELAC2, ILF3, PSMA7, TUBD1, CLP1, IGF1R, POLR2F, HDAC3, CHMP2A, TINF2, UPF1, NSL1, MCM5, SAE1, SNRPD1, NOC4L, DNLZ, PTPA, RRM1, ESPL1, DOHH, SF3B6, EEF2, PSMD11, RPL23,
BANF1, MRPL4, CDT1, RFC5, CCND1, CDC16, H2AC14, INTS11, TSLIG1, PRMT5, GATB, PPP2CA, ARL2, NOP9, UXT, ELP3, YRDC, URM1, LARS2, SAMD4B, GTF3C5, EEFSEC, JUP, NCBP2, PCYT2,
SNW1, PGK1, TANGO6, CCT3, POLR3K, RRS1, USP5, DDX20, TRMT61A, SRSF1, MRPS16, PCBP1, IPO13, SEC61A1, CTNNB1, NAT10, PGD, SUGP1, POLR3H, TRIB1, COPS5, MRPL38, UBE2I, ACLY, BRD4,
MCM3AP, DCTN3, TIMM13, PSMC4, MRPS18B, PGS1, PSMD3, RTCB, QARS1, TWNK, SRSF7, VPS28, MCRS1, SOX9, EIF3D, MVD, VPS53, GRHL2, LSM7, EIF2S3, PKMYT1, CHCHD4, ANAPC10, DYNLRB1, DDOST,
COPB2, PRPF8, FDX2, NDOR1, GSPT1, VPS18, WDR7, PRPF19, BOP1, TUFM, MSTO1, ELP6, HAUS1, PDCD2, CTCF, EIF1AX, RPL10A, KANSL3, RPS8, EIF3B, BAP1, EIPR1, FOXA1, LRR1, RMP24,
CDC27, SETD1A, RACK1, PGGT1B, KIF23, MCM7, TOE1, DPH1, SF3B5, SNF8, UBA52, HNRNPK, SUPT16H, GFER, RBBP4, GRWD1, EIF6, XAB2, MYBBP1A, PRPF38B, CRLS1, LUC7L3, RAB5C, MCM3, SMU1,
SNRNP70, RFC2, PSMB4, RPF1, VRK1, DCTN4, SNRPD2, MRPL47, NOTCH2NLA, FARS2, DPAGT1, YARS2, GOSR2, SARS1, TSR1, LEMD2, ENO1, ATG7, MRPS18A, UFC1, GNB1L, ACO2, HINFP, MYC, GMPS,
CAPZB, CTDP1, POP1, TUT1, RAD51, ZPR1, NOB1, RAB1B, HNRNPU, GNL3, SART3, EIF5A, CSNK1A1, OSGEP, MFN2, LIMS3, SACM1L, ITGB5, ALDOA, EXOC5, CDC45, EFL1, PMPCA, ARMC7, YAP1,
PSMC3, HNRNPL, ELL, NR2C2AP, ERCC3, PSMB1, RPL13A, NCKAP1, YPEL5, TCF7L2, MED24, NOP16, VMA22, SRSF11, ARMC5, PTCD3, FLII, CHMP6, PRMT1, UFD1, UBR4, MAX, EIF2AK4, PRPF4, MDN1,
RHOA, PHAX, TPR, DAZAP1, PMVK, GTF3C1, NUP93, SCD, PTPN23, DCLRE1B, RPS9, ACTR10, TRNT1, NDE1, PLK1, EIF3G, GTF3C4, SPRTN, CTNNBL1, RRP12, LSM10, HYOU1, AP2M1, TAFAZZIN, KAT8,
RPA3, HNF1B, MTG1, NUP85, RPS11, RPA2, ATP13A1, FNTA, PPA1, GTF3C2, RPL27, IARS1, EFTUD2, TAF1C, SRCAP, USP39, RPL8, GTPBP4, EIF3L, ZBTB35, ZBTB7A, HSCB, CNOT3, TTC27, RPL18,
TOP3A, TTC4, CPSF3, HSD17B10, TTC7A, ARIH1, HSPA9, RPL15, AFG2B, AARS2, NHP2, PTP4A3, EP400, WDR75, THG1L, KDM5C, RABIF, UTP4, IK, WDR55, NUP88, GEMIN2, ATG9A, RPL18A, POLR2D,
ABCB7, GET3, DDX49, MRPS12, TUBB4B, RPL11, TICRR, RAD51C, TTI2, HIRA, ACTL6A, INTS15, DMAP1, U2AF1, RPS20, TBCB, DYNC1H1, CDC37, TXNL4A, GINS1, EIF2B1, PQBP1, ERBB2, MFAP1, RBM19,
PPP2R1A, DDX39B, HYPK, RBM14, PPIL1, FDPS, DNAJC11, SNRPB, EIF1, METAP2, ECD, RIC1, CDC23, PSENEN, DHX8, SLC33A1, MCM6, PTDSS1, TRAPPC3, CHAF1B, ERCC2, PPAT, CDK1, VPS72, FERMT1,
MCM4, VPS52, PRPF31, ATP6V0B, UBA1, PMF1, SAMM50, UTP18, TAF6, DNMT1, RPL35, NARS1, GUK1, MRPL55, NME6, LSM2, TOMM22, RBM47, WBP11, LSM12, TFIP11, SMC5, DDX42, MRPL41, RPLP1,
F8A3, MRPS23, KLF5, UTP23, ATF4, ACTR1A, MAD2L1, CCDC51, MRPL11, CCN4, RAN, CFAP298, CTU2, PCID2, SPCS3, RFC3, CSE1L, MED27, FEN1, GPN1, EIF3CL, GPR20, POLR1B, UFL1, GATA6,
SKP2, SSRP1, ZMAT5, TRMT5, CCNK, ATIC, CPSF2, H2BC9, PPARG, HGS, AARS1, ID2, RAE1, TTI1, NOL9, BCAS2, MTPAP, DPH5, ATP6V1E1, TEDC1, TEN1, YJU2, MED11, TRAPPC8, MRPL21,
PGM3, TRUB2, NIFK, CDC5L, DDB1, URB1, SAFB, ELOB, MNT, MOGS, NCAPH, RPL19, HARS1, MTG2, H3C14, C1QBP, POLD2, WARS2, MARK2, EPRS1, PPIL2, EMC7, EXOSC2, ROMO1, GART,
WDHD1, STX4, RPL27A, HAUS6, HNRNPUL1, GET4, GPKOW, SBDS, CMPK1, CIAO1, TRRAP, TRAPPC4, PTBP1, ASPM, TUBG1, CTC1, RNF20, CENPW, IPO5, CKAP5, HES1, CDC50A, SF3A3, RPS16, DDX47,
EIF3F, PDPK1, PRC1, KDM8, COASY, WDR43, SMC4, CDIN1, RTEL1, COPS6, HEMK2, YARS1, POP5, AP2S1, VMA12, SUPT6H, U2SURP, PLRG1, POLE, PEDS1, CARM1, TRMT112, PHB2, CHAF1A, WDR33,
PSMG3, RRP9, LONP1, STRAP, RXRA, RAC1, WTAP, DYNC1I2, RPS7, NUP133, EGFR, SSBP1, ZNF207, AHCY, NUDCD3, BUD23, KRTAP4-11, EXT1, RRP1, POLR2L, FTSJ3, ZNF407, RPE, MRPS24, CFAP20,
ISCA2, JAGN1, CINP, ABT1, SIN3A, TGFBRAP1, PAXBP1, RANBP3, PRR12, NDUFB9, NAA50, SAP18, PPIL4, DARS2, PHB1, PFAS, BRAT1, EXOSC3, NUP155, PCYT1A, LETM1, SRSF6, AAMP, UTP6, SNAPC4,
RBM17, SOD1, GATC, MRTO4, UBTF, RINT1, METTL16, PFDN6, DHX37, TUBGCP2, PDE4DIP, CLINT1, TFDP1, TUBGCP6, CARS1, COPB1, TSR2, CDC20, WASF2, CDK6, SF3A2, RBM25, PRORP, PSMA4, SOD2,
HEATR1, PAK1IP1, SKIC8, HS6ST1, PSMD12, MED20, CCT8, MAU2, MRPS22, TPT1, TUBGCP4, CDCA5, DIS3, IGBP1, MTIF2, CEBPZ, VARS2, RPN1, COPA, CEPT1, WDR82, ATP6AP1, PPWD1, KIF18A, CWC22,
HNRNPM, MRPS25, BORCS8, CCDC137, ASCC3, DPF2, AKIRIN2, PIAS1, KLHL38, SRP54, PRPF38A, ESCO2, ANKRD11, BRF2, PABPC1, TAMM41, SNRNP35, SETD2, RPTOR, TBC1D3F, PITPNB, TMED10, EIF1AD, VEZT, ANKHD1,
SNRPF, AURKAIP1, CSNK2B, ANAPC2, RABGGTA, COG3, RPS3, RPAIN, STX18, SMC2, DDX1, SACK1A, TRAPPC5, CENPN, RB1CC1, AIRIM, COPZ1, SPDL1, WDR36, UBE2S, NOP58, NUTF2, WNK1, MRPL51, RBMX,
ANAPC1, SRPRB, EXOC8, RPP14, SRBD1, ALYREF, EXOSC8, MTHFD1, DPH2, NOP53, QRSL1, MED22, MESD, SLC35B1, CRNKL1, CHD4, NUDC, VPS54, DDX51, SEH1L, DOLK, ATP5F1A, KCMF1, SEPSECS, ANAPC5,
SF3B2, DHX33, CDK11A, PHF23, UBE2A, MRPS7, NELFB, PRELID1, KRR1, INCENP, DET1, UTP20, RIOK2, KARS1, TONSL, MRPS2, SMC3, UBE2J2, NOPCHAP1, SNAP23, NEDD8, MRPL19, MRPL52, AIFM1, POLG2,
CDC123, ABCF1, POP4, PSMB3, DDX55, NOP2, GEMIN6, MRPL12, NUDT21, RPS23, E4F1, KIF14, DPH6, POT1, ATP6V1G1, GPI, RPL35A, INTS5, C19orf25, HAUS4, NUBP2, DHX15, DIMT1, BUD31, RNPC3,
PHF8, CLNS1A, PTK2, WDR24, GTF2F1, TFB2M, PNPT1, ELP5, RPL37A, MPDU1, COG1, UBE2Z, TTF1, GNL2, POLR3E, HAUS5, TRMT6, NCAPD2, MRM2, CLTC, GGPS1, GCN1, BPTF, INTS4, SMC6,
CNPY2, PRPF40A, UBL5, GEMIN7, PSMA3, SDE2, MED23, AQR, GFPT1, RACGAP1, METTL3, EBNA1BP2, RGP1, SUPT4H1, PRELID3B, PSMD6, DHX9, EIF5, WDR70, SHQ1, MRPL20, STT3A, RCC1, POLR3B, POLR1C,
KHSRP, MRPS6, POLR2C, RPS24, SFPQ, GLRX5, MED21, PDCD11, SS18L2, POLR2E, SLC7A6OS, PSMB7, U2AF2, RPP38, MRPS5, CDK5RAP3, FAM50A, PLK4, AP1G1, CHERP, RBM12, MAP2K1, RTF2, HMBS, NCAPG,
ZMYND11, TP53, THAP7, PFDN2, TRA2B, RPS2, TUBB, CCDC12, STN1, RAD51D, NOC2L, TCP1, VPS16, PSMC6, COL14A1, VPS8, EWSR1, RABGEF1, GTPBP8, SRP19, BLOC1S1, COX11, ZCCHC7, NUCLEOLIN, PAM16,
NAA20, TOMM40, TSEN2, C8orf33, XRCC6, POLR2I, NHLRC2, AHCYL1, SREBF1, COPS8, RPIA, GRPEL1, MPI, HMGCS1, RPL14, GINS2, ACTR8, YKT6, TIMM22, MRPS28, RARG, MAEA, RPAP1, SLA, EXOC3,
NVL, UNC50, ZWINT, SSR2, HAUS7, YAE1, EIF3I, TP53RK, RSL1D1, RBSN, EFR3A, POLR1A, IMP4, STX5, ATP2A2, MAK16, FBXW11, OGT, PDCD7, CIAPIN1, LSG1, VPS39, RPS6, MRPS27, INTS3,
ILK, PYROXD1, HTATSF1, PREB, NRBP1, TFAM, MRPL57, PHF12, CIT, RAD21, NPLOC4, DUT, ZNF574, LIMS1, MMS19, SNAPC3, RHEB, NSMCE1, RPF2, MED12, LARS1, SNRNP40, TOP2A, GINS3, TUBE1,
ZRSR2, CCDC134, VCL, ERAL1, CDK7, NFS1, EIF2S1, DHX16, RPS18, KBTBD2, UTP25, PIK3R4, POLR1H, RELA, SUPV3L1, RBX1, GPHRB, DNAJA3, UROD, INTS2, RPP21, LTO1, MRPL58, ZMYND8, TYMS,
MRPL49, MRPL14, PTAR1, FUBP1, MEPCE, CCT7, MRGBP, MED15, ASNS, MRPS26, PIGV, HAPLN4, RAB10, TRIAP1, ING3, POLA2, XRCC5, SPTLC2, SMG7, MAPK1, VMP1, RPS21, TPRKB, NSF, ATXN10,
RRAGC, BAZ1B, VPS51, VASP, DDX28, KCTD10, DDX18, SF3B1, PIK3C3, MRPL35, NOL12, LYRM4, DAP3, ATP5MF, TXNL4B, FARSB, PSMA6, METTL17, ILF2, USE1, SRC, TNPO3, ELOF1, EIF2B5, NOSIP,
CIAO3, ELP4, ERH, XRN1, SFSWAP, VIRMA, DPH3, TFB1M, TFRC, COPE, MIPEP, B3GNT2, EMC3, SLC20A1, GFM2, AFG3L2, GRB2, PSME3, ARL1, NKAP, OSTC, HMGA1, MRPL28, NIPBL, FURIN,
DNAJB11, POLR3C, NGDN, NOM1, ADCY8, MBTD1, CD8B, SLC1A5, CDK12, PSMB6, TOPBP1, ATP6AP2, HJURP, USPL1, EPOP, TMEM258, SKP1, EIF3K, PSMC5, SGO1, MRPL54, NRF1, RPL31, MAGT1, ZFAT,
METAP1, DNAAF10, ARGLU1, ATP1A1, NUP50, MTREX, SELENOI, DNAJC8, ZNHIT2, AGPAT2, PMPCB, CYRIB, ANAPC11, RARS2, VPS45, BMS1, HK2, MRPS34, PABPN1, XRCC3, RFC4, NOL7, MED16, GTF2B, DDX56,
ARCN1, DTYMK, AUP1, CCZ1B, DCTN6, DICER1, PPP1R10, SEC63, NUFIP1, MBTPS1, PMF1-BGLAP, RSPH10B2, PGLS, SMARCA5, HAUS8, SMG6, EDC4, RMP64, CCAR1, CHORDC1, RPS29, UBE2G2, SNAPIN, OSBPL11, H2BC3,
H4C12, EIF3H, SF3A1, NLE1, LIN52, RRN3, ATXN2L, MRPS15, DERL1, SIGLEC11, CENPT, RPLP2, EIF2B3, TMEM164, POLR2H, PMM2, ELAVL1, KEAP1, EIF3E, FBXO11, ANKLE2, PISD, NUBP1, APC, AMD1,
SURF6, HNRNPR, CDK9, SPC25, XPO5, SRCIN1, CCT4, CENPA, PSMD4, NUF2, SKA3, PPRC1, CDC26, MTSS1, FRYL, SRRD, CLASRP, NDC1, UAP1, BYSL, NSA2, KMT2E, MRPS30, EIF4ENIF1, UBE2L3,
FXN, ALG6, MVK, NAPA, DBR1, IL9R, EIF4G1, MRPL36, KIN, UPF2, LSM5, PACSIN2, URI1, MATR3, MCMBP, GAK, WDR83, ACTG1, SPAG9, POLR1E, SDHC, RBBP8, ODR4, ZBTB11, MRPL32,
TEFM, LRPPRC, USP34, CCDC59, MIDEAS, ITGAV, GPHRA, ABCE1, PTPN11, NPRL2, NSUN4, THOC2, ZMAT2, NOL8, FAM91A1, AGO2, ISCU, EARS2, MRPL46, PCNA, HEATR3, MPZL2, RPL36A, KIF11, SHC1,
MSMO1, WDR3, WBP1, PIGS, PIK3CA, GTF2IRD2B, AGR2, RPA1, H2BC4, H4C11, TOMM20, ADAT2, URB2, POLD3, COG8, HNRNPC, HAS2, ZFP91, TRAPPC9, PRR13, RPL4, MRPS11, HSPD1, GTF2H4, HIKESHI,
ELMO3, SLC2A1, NUP62, DDX21, PPA2, ORC4, TGIF1, YBEY, HSPA14, PNO1, TRAPPC2, MIS12, PNKP, COG4, TXN, TNNT1, TEDC2, ZNHIT1, CRKL, ATP6V0A1, DCPS, POLG, RPP30, TUBA1B, COPG1,
TMEM131, TYW2, BUB1, EIF4G2, BCS1L, PPP1R7, ZBTB2, NUS1, PELP1, OSBPL9, COP1, BNIP1, INTS12, GTF2F2, EIF2B4, INTS8, AARD, H2BC7, KRTAP4-2, SPAG5, PRP4K, RPS12, PSMA2, DAD1, CFC1B,
SCAF1, YY1, KPNB1, GTF2A2, LIG3, NDUFAB1, MTX2, ELP2, RAP1B, RSBN1L, SLC35A2, EIF3J, PSMC2, EIF2B2, NMT1, MED30, AP3B1, DDX10, PHF5A, OGDH, PHIP, MANF, MAD2L2, AP3D1, MAT2A,
GBF1, SAP30BP, DDX59, DCTN2, PSMA5, AFG2A, DCTN5, RBBP5, PAICS, TIMM23, H2AC17, KANSL2, ARHGEF5, TRMT10C, UBA6, SMG5, H2AC20, NCBP1, DEPTOR, MRPS17, POM121C, FBL, GEMIN5, DPM3, AHCTF1,
ST3GAL1, UTP11, UBAP2L, SQLE, SUPT5H, RSAD1, TARS2, GTF3A, CDC7, CMTR1, CHEK1, WDR25, DDX3X, TEX10, PSMD1, SNAPC1, WRAP53, NAA38, TTC1, POLR2B, WARS1, DDX6, PSEN1, RAB1A, MTOR,
USP36, SASS6, KATNB1, ATP2B1, PCBP2, GTF2H3, UPK3BL1, PDRG1, NUP160, DHX36, IBA57, CFLAR, PKN2, LAMB4, CYCS, RAB2A, ORC6, GARS1, EIF4E, ACIN1, EMC1, MRPL27, STXBP3, MED6, NOL10,
MRPL10, CSTF3, ARNT, EIF5B, INTS7, TNRC18, MCAT, IPO11, GTF2E1, NAA30, RPS5, TOX4, VPS13D, TAF1B, TKT, ATP5MF-PTCD1, PDCL, ALG1, DNAJB6, PGAM1, RABGGTB, PSMD7, MRPS33, CAD, PKM,
WDR59, SLU7, DR1, SRSF3, RPS13, NOL6, VPS35, PPP2R3C, ETNK1, GEMIN8, BRD8, MCM10, SNRNP27, PLEKHM1, LSM14A, CRAMP1, LCE2A, TTF2, GPBP1L1, UBE3D, CHD8, PINX1, EXOSC9, SENP6, BCAR1,
WEE1, FOXN1, TUBGCP3, FASN, STAG1, ALG13, CENATAC, ZBTB17, ZZZ3, ARID2, UNC45A, XRN2, H2AZ1, USP37, RPS14, ALG14, NPM1, XPO1, MIOS, MRPS35, SNRPA1, EXOSC5, VHL, SLC13A2, VPS25,
UBA5, MRPL44, CCDC25, SNRPC, MED17, BCCIP, RBM22, PNN, SNRNP200, RPS4X, ATP6V1H, XRCC2, H2AB3, UBB, IARS2, GET1, SLC45A4, TSC22D2, MED4, MRPL37, DPM1, DDX24, MBLAC1, MAGOH, TLK2,
MRPL23, RPL7, TBP, GRAPL, H2AC15, PAFAH1B1, CDC6, RAD1, SSR4, SUZ12, SMG8, POLR1F, POP7, DBF4, ALG11, CHMP3, ATAD2, RMI2, TARS1, UBA2, PTH2, ZSWIM8, IGLON5, MYSM1, UNC119,
UQCRH, THOC5, ZNF236, NUP43, DNAJC2, RPS15, MLST8, AVPR1A, RCL1, ATR, MRPS14, IDH3A, MRPL43, METTL14, CMTR2, KLF16, TBC1D22B, DONSON, KXD1, NUMA1, LSM11, RPL30, VPS26A, THOC1, MTBP,
EIF4H, MRE11, RAB7A, TAF1A, IFITM3, MRPL9, USP7, RFNG, GTF2A1, STARD10, NAA15, SEC61B, SON, FKBPL, GPATCH1, RPL7A, GML, CENPK, LCMT1, RCC1L, CCNF, AASDHPPT, NAA10, ATP6V1C1, TIMM9,
CTPS1, H2AC18, MRPL18, VDAC1, RPUSD4, VTI1A, WDR26, EPC1, TIPIN, COX20, TUBA1C, ETS2, ANKIB1, FBXO5, CFL1, RBFA, ARF1, ENPP2, PPP1R2, PSMD14, OXA1L, UBE2H, RARS1, HUWE1, ZNF148,
CHP1, NCSTN, NASP, PRPF6, MAD2L1BP, ORC5, SDAD1, TAF8, SAMD12, SREK1, NSMCE2, SMS, HCCS, VBP1, MED14, PPP1CA, SNTB1, WBP4, RBM42, RPL24, SSU72, ISG20L2, GP1BB, FECH, DSCR4,
NUFIP2, CUL3, GTF2E2, RAD17, RBM39, EXOSC7, RGPD6, UFSP2, DHX38, APH1A, MAL, MMS22L, TBC1D29P, SNAPC5, SLIRP, UBA3, BANP, EAPP, ANKHD1-EIF4EBP3, CYB5R4, HDAC8, ZNF335, RPL6, ZCCHC9, SBNO1,
SSB, HSD17B12, RPS19BP1, CNOT8, TMA16, LTV1, GFM1, RPL26, GADD45GIP1, SYNCRIP, UTP15, NGRN, GGTLC2, MIS18A, XYLT2, RRM2, DROSHA, ICMT, YWHAZ, NOP10, IPO7, PPP1R11, HAUS2, MBD3, TSEN54,
RUVBL1, RASGRP2, CNOT9, CDH1, TBC1D10B, DMKN, ATP5F1B, ATRIP, CERS2, SINHCAF, PIGW, CYFIP1, NCAPH2, JTB, NUP153, KRTAP5-10, GPR179, ARL5B, SRP72, PIGH, IL4I1, ICE2, RIMBP3B, GPAA1, USP32,
AP3M1, ATG12, RNGTT, ANP32A, H2AC12, SCO2, UBAP1, LGALS9, EML2-AS1, SSR3, SLC25A3, GNB2, RBM4, ZC3H10, SBNO2, ANKRD17, FCGR1BP, RAB14, SLC25A26, RICTOR, FSAF1, TLCD1, ORC1, CEP192, TIMM44,
DHX30, RBM28, ALX3, ITFG1, PIGK, NAPG, PSMA1, NRDE2, SCFD1, YEATS4, RPL38, PI4KB, NCAPG2, GNL3L, HMGCR, GTF3C3, RAD23A, TRNAU1AP, CCND3, H2BC13, DRD5, PPP1CB, KANSL1, LPAR2, RPN2,
PNISR, ATP6V1B2, NEDD1, DMRTC1, THRAP3, CCNA2, SEZ6, ASH2L, SSX2, ORC3, ZNF572, ACTN4, PPME1, ZDHHC8, RAPGEF1, ZFP36L1, MTERF4, SSX5, HSP90AA1, WDR12, 729574, KAT14, ARHGEF7, BOLA3, POTEJ,
NMD3, OPA1, KCNK9, POLA1, THOC3, MAGEA9, KTI12, BACC1, SLC38A2, MSL1, TAF10, SPTSSA, MRPL22, POLR3D, CLCC1, RAB8A, RPL5, FAHD2B, SCAF4, GNA12, ACTR6, EIF3M, CCNB1IP1, CCDC186, WFIKKN2,
ANAPC4, ROPN1B, SPRR2G, GXYLT1, BLTP2, INO80, CCDC32, UXS1, RPL23A, NCOA2, INO80B, NUDCD2, MAPKAP1, CDCA8, DMXL1, ID1, NELFA, MICOS13, ACTR3, CCNH, TARDBP, VPS41, DDX23, SRFBP1, MED28,
BTAF1, ZBTB48, PSMD8, C19orf53, MRPL39, ARPC3, CRCT1, FBXO28, FAM153B, PDCD10, BSCL2, CBX4, GABPB1, BUD13, FAM222B, SEPTIN5, STT3B, ACACA, SACK1E, MED9, NSFL1C, GNPNAT1, PELO, ZC3H8, ELF1,
COX6B1, LILRA1, TSG101, RPL3, ECT2, COX10, HAP1, H2BC8, NPAT, MBNL1, BORCS5, RNASEK, SYT15, CABIN1, TRAPPC11, ZNF707, H2AC6, SUPT3H, GID4, WASHC5, FCGR1A, SYVN1, ADHFE1, TRAPPC2L, PIGP,
SRP68, NIPSNAP2, ZFR, COX7B, ESS2, DNAJC17, CTAG1A, KIF4A, SELENOK, SUMO2, TXNRD1, PDCD6IP, OLA1, DDX11, PPP1R12A, BAZ2A, ANKFY1, RUMY4, TSPAN13, FIG4, CCDC47, KRT86, AMER1, STIP1, RPSA,
TAX1BP1, NDC80, TIMM50, DGCR8, KIFBP, GAR1, DLD, MRPL17, EXOSC1, SNRPB2, PPP4R3A, RBBP6, POU5F1B, KLF6, GLRX3, SRSF10, CCT2, ZNG1A, SLC25A28, ATP6V1F, UQCRC1, SPECC1L, KRTAP5-11, RNMT, GABPA,
CCT5, H3C13, GARRE1, HSP90B1, ALG1L1P, EHBP1L1, SRRM1, LILRB2, FIP1L1, MRPL24, IPO9, NCOA4, POFUT1, PPP4R1, GPN3, VEZF1, UBE2N, SLC39A7, LCE2B, GAB1, CPD, ATRX, PPP1R15B, HAUS3, COPS4,
FLT3LG, H2BC11, FOXA2, PFN1, CDC42, SRP14, PXN, PRMT7, HSPA8, H2BC6, SELENOT, TSFM, GTF2H2C, WDR73, MED29, KNTC1, ATP5MG, SGCA, MAGEA2, MON2, IRS1, SNRPA, SOWAHC, H2AC16, BORCS7,
H2AC7, DNTTIP1, POLR1D, PTMA, COA5, PSTK, FER1L6, TERF1, EMC2, TSEN34, SEPHS1, KRTAP9-4, ANAPC15, IMMT, MED31, RER1, LSM3, UQCRFS1, CLTCL1, ELOC, HSD3B7, ARID5B, CACTIN, SERBP1, DDX27,
HSPE1, IRGQ, MIS18BP1, PSMD13, COX6C, ZNHIT3, ACTR2, LAGE3, AURKA, RIOK1, TIMELESS, NAA35, HSPA13, RNF40, NOL11, NARS2, RASL10A, SMPD4, PWP1, ENY2, TTK, HOPX, MRPL45, PHF13, MRPL2,
NSMCE3, SRP9, VPS33A, ESF1, ARMC10, RAPGEFL1, DPY30, FBXW7, BLM, FCF1, ATP5F1D, NTAQ1, SEC14L1, CEACAM6, RPS15A, PA2G4, NSD2, TADA2A, CHCHD2, TMED2, SMNDC1, RCOR2, EIF3C, NBPF4, RANBP1,
CCT6A, MAPK15, MRPS9, PDCL3, CENPE, PDIA6, COX17, RRP15, TMEM208, ATG10, HSPA5, PIGL, VMA21, CHAD, RAD9A, AATF, ATP5PF, POLR1G, FAM86B1, ALKAL1, ARF6, EXOSC10, TADA3, RPS10, DPM2,
ISCA1

Cells: HT-29 (Colonic Adenocarcinoma Cell Line)
Setup: Timecourse, 25 Days
Phenotype: cell proliferation
